# Sirt7 Safeguards Stability Colorectal GSE138289 1

Organism: Mus musculus
Source: Enrichr library RNAseq Automatic GEO Signatures Mouse
Set type: genes differentially expressed between conditions of a GEO RNA-seq study

Up-regulated or higher (250):
Acly, Acsl3, Actn1, Adam9, Agr2, Akp3, Ano1, Anxa1, Anxa10, Anxa3, Anxa5, Arhgdia, Asph, Avil, Axin2, Bace2, Bpifb5, Btc, C1galt1, Ca12, Capn13, Capn2, Capn5, Ccdc141, Ccnd1,
Cd177, Cd24a, Cd44, Cd9, Cdc42ep1, Cdca7, Cdk4, Cela1, Celsr1, Cfi, Cftr, Cgnl1, Ckap4, Cldn2, Clu, Col1a1, Col3a1, Col4a1, Col9a3, Creb3l1, Ctse, Ctsl, Duox2, Duoxa2, Ecscr,
Ehf, Ephb2, Ephb3, Ereg, Ergic1, Ern2, Esrp2, Etv5, F5, Fads2, Faim2, Fasn, Fgfrl1, Fn1, Fndc3b, Foxa1, Fxyd3, Galnt12, Galnt3, Ggh, Gkn1, Gkn3, Gm14226, Golm1, Gpx5,
Gpx6, Grem1, Gsdmc2, Gsdmc3, Gsdmc4, Habp2, Hbb-bs, Hgfac, Hid1, Hk2, Hnrnpa1, Iffo2, Ifi44, Ifitm1, Ifitm2, Ifitm3, Igfbp4, Igfbp5, Il1rl1, Il1rn, Il33, Impdh2, Inf2, Ipo7, Kcne3,
Kcnk1, Kcnq1, Klk1, Krt18, Krt19, Krt23, Krt7, Lama3, Lama5, Lamc2, Las1l, Lcn2, Ldlr, Lgr4, Lgr5, Lmna, Lrp5, Ltf, Ly6a, Ly6d, Ly6e, Maged1, Marcksl1, Mat2a, Mboat1,
Lpcat4, Mecom, Mgat4c, Miga1, Mki67, Mmp10, Mmp13, Mmp14, Mmp7, Mptx2, Mpzl1, Muc2, Muc3a, Muc6, Mybbp1a, Myo1b, Myo5c, Myof, Nedd4, Nedd9, Niban2, Nkd1, Nop56, Notum, Npm1,
Nptx2, Nucleolin, Oas2, Pabpc1, Paics, Paqr8, Pglyrp1, Phlda1, Phldb2, Pkp1, Pla2g2a, Pla2g4c, Plat, Plaur, Plk1, Pls3, Plxnb1, Pmepa1, Pnliprp1, Ppme1, Prc1, Prom1, Prox1, Ptgs2, Ptk7,
Ptma, Qsox1, Rab3d, Rap1gap, Rcc2, Reg4, Rin2, Rnf149, Rnf213, Rnf43, Rplp0, Rps3a1, Rps7-ps3, Rtn4, S100a11, S100a14, S100a16, S100a6, S100g, Sack1e, Scd2, Scmh1, Sdc1, Sema3f, Serpinb5,
Spp1, Sgsm3, Sh3bgrl2, Sh3pxd2b, Shf, Shisa2, Sidt1, Slc12a2, Slc14a1, Slc1a4, Slc2a1, Slc38a1, Slc38a4, Slc40a1, Slfn4, Smoc2, Smox, Smpd3, Soat1, Sorcs2, Sox17, Sox4, Sox9, Spink4, Spock2,
Sprr2a3, Sptssb, Sqle, St8sia6, Stmn1, Synj2, Sypl1, Tagln2, Tceal9, Thbs1, Tnfrsf11b, Tnfrsf19, Tns3, Top2a, Trf, Tspan1, Tst, Ttc39a, Tuba1b, Tubb5, Txndc5, Uck2, Wfdc18, Zfp703, Zfp704

Down-regulated or lower (250):
Arhgdib, Dgat1, Clrn3, Acot12, AY761184, Krt20, H2-Q2, Slc6a8, Defa23, Ugt1a1, Calml4, Anpep, Slc3a2, Reg3b, Ptprc, Ccl21a, 2010003K11Rik, Leap2, Tm6sf2, Neurl3, Ormdl3, Dock10, Lyz2, Slc36a1, Slc5a11,
Eeig1, Me2, Arhgap45, Cyp3a13, Tkfc, Iglc1, Guca2b, Ikzf1, Ephx2, Ggt1, Nfkbia, Abcc2, Surf4, Cr2, Tmem106a, D5Ertd579e, Lct, Apol7a, Fahd1, Usp2, Akna, Gstm1, Cyp4f14, Mtrnr2l7, Ces1f,
Pfkfb3, Synpo, Abcd1, Ckmt1, Ighg1, Slc5a12, Ada, B2m, Reg3a, Pcyt2, Pls1, Nlrp9b, Ceacam20, Pdzk1, Igsf23, MARC2, Dgat2, Dock2, Tmem236, Abhd2, Cs, Got1, Pgrmc1, Chka, Ighv1-9,
Mertk, Rasal3, Coro1a, Rab30, Slc13a2, Cxcl13, Slc35h1, Cyp3a11, Arhgap30, Apoc3, Apoa1, Khk, Pik3cd, Reg3g, Cyp2d22, Srxn1, Laptm5, Jchain, Slc5a1, Slc28a2b, Ms4a1, Abcc3, Cyp4v3, Slc35f2, Cgref1,
Aqp1, Rdh7, Gzma, Soat2, Herpud1, Stom, Slc23a1, Zfp36, Eps8l3, Mgam, Bbox1, Rac2, Spink1, Gimap8, Atp1b1, Itga4, Cndp2, Gimap3, Cd22, Cldn15, Lcp1, Apoc2, Ighv1-67, Cd37, Dnase1,
Ighg2b, Cidec, Aldh1a1, Cd52, Cd79b, Apoa4, Selenop, Gstm3, Adcy7, Gstm6, Tmem86a, H2-T13, Ace2, Mme, Ighv6-6, Ces2c, Mxd1, Cd79a, Smpdl3b, Igha, Gpat3, Acsl5, Acox1, Sirt7, Bst1,
Bnip5, Gda, Igkv4-59, Gimap6, Suco, Mep1b, Stk10, Ces2e, Gramd1b, H2-Q6, Gimap4, Ighv13-2, Nat8, Mogat2, Slc9a2, Aldob, Mical1, Ptprr, Igkv8-19, Cd19, Cyp1a1, Clca4a, Phospho1, Iglv1, H2-Q7,
Trim30d, Atp1a1, Akr1b7, Slc5a4b, Igkv4-53, Sec14l2, Cyp3a25, Kcnk5, B3galt5, Creb3l3, Aplp1, Ighm, Noct, Nckap1l, Mfge8, Glud1, Slc16a10, Prxl2a, Slc23a4, Igkc, Aldh4a1, Gal3st2b, Smim24, Enpp3, Slc2a5,
Treh, Tsc22d3, Susd2, Mttp, Pigr, Gal3st2, Ccl28, Igkv17-127, Clic5, Crip1, Pmaip1, Nherf1, H2-K1, Mcfd2, Sis, Spib, Lyn, Ms4a10, Samd8, Tm4sf20, Lax1, Cyp4f16, Ifrd1, Rgs5, Lpgat1,
Abhd3, Nat8f4, Slc27a4, Gpt, Wdfy4, Mov10, Ighd, Acap1, Barx2, Ace, Slc2a2, Ces2a, Cubn, Slc7a8, Muc13, H2-Ob, Ano6, Slc28a2, Entpd7, Gm29216, H2-Q1, Unc93a, Gramd2b, Atl2, Slc6a19

Study: GSE138289
